Gene set: CPC006 VCAP 24H-bibr1532-80.0
Species: Homo sapiens
Database: Enrichr library LINCS L1000 Chem Pert
Set type: genes differentially expressed after treatment with a drug or compound
Resource: https://clue.io/

Up-regulated or higher (47):
ATP5MJ ATP6V0E1 CALM1 ATP2B3 TCP11L1 CAPRIN1 ERG28 DCAF11 ENPP1 CDC14B CCDC144A EP300 AKAP13 FBXO9 AGPAT4 COPZ2 CCNA2 CASKIN2 CEP164 CLN3 SYNE2 SASH3 AGRN BMP3 CACNA1I
PLS1 MELK MSRA CALHM2 ACO2 TDRD3 CD81 TBC1D1 DICER1 CGGBP1 ARHGAP26 CAST IL6ST APOE TBC1D31 ANKRD12 NRF1 PKP3 AZU1 EDA NUP214 PRR14

Down-regulated or lower (44):
- ABHD2 (abhydrolase domain containing 2, acylglycerol lipase)
- ACTB (actin beta)
- ADCY2 (adenylate cyclase 2)
- ADGRB1 (adhesion G protein-coupled receptor B1)
- AMT (aminomethyltransferase)
- AMZ2 (archaelysin family metallopeptidase 2)
- APBB2 (amyloid beta precursor protein binding family B member 2)
- ATG2B (autophagy related 2B)
- ATP9A (ATPase phospholipid transporting 9A)
- BAHD1 (bromo adjacent homology domain containing 1)
- BATF (basic leucine zipper ATF-like transcription factor)
- BMP1 (bone morphogenetic protein 1)
- CABIN1 (calcineurin binding protein 1)
- CAPN2 (calpain 2)
- CHMP6 (charged multivesicular body protein 6)
- CLPTM1 (CLPTM1 regulator of GABA type A receptor forward trafficking)
- CTTN (cortactin)
- DAXX (death domain associated protein)
- DDX19A (DEAD-box helicase 19A)
- DENR (density regulated re-initiation and release factor)
- DNAJC9 (DnaJ heat shock protein family (Hsp40) member C9)
- DPP6 (dipeptidyl peptidase like 6)
- DTNA (dystrobrevin alpha)
- ELAVL2 (ELAV like RNA binding protein 2)
- ELOVL1 (ELOVL fatty acid elongase 1)
- FBN1 (fibrillin 1)
- FOXA2 (forkhead box A2)
- GATA2 (GATA binding protein 2)
- GOLPH3L (golgi phosphoprotein 3 like)
- HMGCR (3-hydroxy-3-methylglutaryl-CoA reductase)
- HTATSF1 (HIV-1 Tat specific factor 1)
- HUS1 (HUS1 checkpoint clamp component)
- INKA2 (inka box actin regulator 2)
- KLHL35 (kelch like family member 35)
- MFNG (MFNG O-fucosylpeptide 3-beta-N-acetylglucosaminyltransferase)
- MRPL19 (mitochondrial ribosomal protein L19)
- MTERF3 (mitochondrial transcription termination factor 3)
- NRG1 (neuregulin 1)
- ODR4 (odr-4 GPCR localization factor homolog)
- P4HA2 (prolyl 4-hydroxylase subunit alpha 2)
- PAICS (phosphoribosylaminoimidazole carboxylase and phosphoribosylaminoimidazolesuccinocarboxamide synthase)
- PRKACA (protein kinase cAMP-activated catalytic subunit alpha)
- TCEA2 (transcription elongation factor A2)
- ZMYM2 (zinc finger MYM-type containing 2)
